SNAI2
Homo sapiens, CM4AI KOLF21J CRISPRi Gene Perturbation Atlas, Harmonizome

Up-regulated genes (265):
ACSM1, ACTR6, ADAM2, ADAM20, ADGB, ADH7, ALDH2, ANK1, ANKRD37, ANKRD61, ARHGDIB, ARMH2, ASB9, ASIC3, ATG9B, B3GALT2, BAK1, BEND2, BEND4, BTNL8, C9orf57, CBX8, CCDC197, CCDC6, CCER2,
CCNA1, CD300LG, CD46, CD53, CD80, CFAP107, CFAP97D2, CFHR5, CHDH, CHI3L1, CHMP3, CIDEA, CIMAP2, CLCA4, CLRN2, CMPK2, COPG1, COPS6, CRYGN, CYBA, CYP2E1, CYP3A43, DEFB108B, DPEP2, DRD5,
DTHD1, DUSP13B, DYNAP, E2F5, EMCN, ERVFRD-1, ETV7, EXOC3L4, F13B, FAIM2, FAM187B, FAM228A, FNDC8, FPGS, FREY1, FRZB, FUT3, GAS2L3, GCOM1, GDNF, GFI1, GJC2, GNRHR, GOLGA6C, GOLGA8R,
GORASP2, GPAT2, GRAP, H2BC1, H2BW1, HES5, HIGD1C, HKDC1, HNRNPK, IFIT1B, IFNE, IL10RA, IL23R, IL26, IL9R, IMPG1, ISLR2, ITGA8, ITGAM, KDELR2, KIAA1210, KLF17, KRT17, KRT80, KRTAP5-2,
LCN12, LITAFD, LOC107986837, LOC124906892, LORICRIN, LPAR5, LSM5, LTF, MAGEB1, MAP3K7CL, MARK4, MARS1, MDC1, MKKS, MLC1, MMACHC, MPIG6B, MRPL2, MTHFD1, MUC17, MYEOV, MYH6, MYOZ2, NACA2, NCS1,
NDFIP1, NDST4, NDUFA9, NECAP1, NID1, NME8, NOD2, NOTCH2NLB, NOTCH2NLR, NPIPB8, NTNG2, NUCLEOLIN, OIT3, OLIG2, OOSP1, OR2A12, OR2A2, OR2T8, OR3A1, OR51B2, OR52N2, OR56A4, OR6B1, ORAI2, PARP3,
PAX8, PBXIP1, PCDHAC2, PCDHB8, PDF, PDK4, PGBDF, PGP, PHLDB2, PIK3C2G, PLA2G2A, PLA2G5, PLGLB1, PLGLB2, PLVAP, PNCK, PNLIPRP2, POF1B, PPP1R3A, PPP3CA, PRB2, PRDM6, PRR35, PRSS8, PSTPIP2,
PTGS1, PTPN20, RAB11A, RAD51AP2, RAET1E, RBM39, RGPD5, RHD, RHO, RITA1, RMP24, RNF26, ROPN1, RTN1, RTP3, SAXO4, SCEL, SCN3A, SERPINB5, SF3B1, SHISA8, SHOX2, SIDT2, SLC25A2, SLC26A4,
SLC30A3, SLC44A4, SLC7A1, SMAD1, SMIM23, SPATA31H1, SPDYE6, SPDYE9, SPINK9, SPRED2, SSBP4, SSTR1, STYXL2, SYTL4, TACR2, TAF1C, TAGLN, TBC1D3D, TBC1D3I, TCAF1, TCL1A, TDRD10, TEX35, TEX53, TEX55,
TIMM44, TLX2, TMEM176B, TMEM275, TMEM80, TMEM86A, TMPRSS11A, TNFRSF14, TNNI1, TOPAZ1, TPH1, TPPP3, TREX2, TRIM74, TSPAN5, TTC36, TTLL8, TYRP1, TZMP1, UBE3C, USP26, USPL1, UTS2B, VSX1, WFDC9,
WNT11, WNT16, WNT4, ZBTB45, ZBTB8A, ZC3H12D, ZCCHC7, ZFP2, ZFYVE27, ZMYND12, ZNF346, ZNF441, ZNF835, ZNF862, ZNRF4
